# LAT

Organism: Homo sapiens
Source: CM4AI KOLF21J CRISPRi Gene Perturbation Atlas, Harmonizome

Up-regulated genes (241):
TRIAP1, FAM193B, RASSF10, CRTAC1, NEURL3, APOBEC3A, LRRIQ4, TASOR, NFKBIL1, PCDHB12, LRRTM3, GAL, CRBN, C2orf78, TAF5L, PLAAT4, EEF1A1, ITIH6, FIG4, A1CF, RPS24, PCK1, TLE6, EPCIP, PDCL2,
CCDC33, SST, POU2AF1, ZFP57, C14orf119, PCDHA5, GTF2IRD2, NR1I3, PCDHGB2, OR52A5, SP100, CYP46A1, SWI5, MINK1, CD99, NAPSA, MS4A15, FNDC9, UBE2L3, SNTG2, GDF9, CCNH, SLC17A6, OR14A16, MTFP1,
RPL13, NPAS4, DSC1, APELA, SOX18, HELB, TNFRSF6B, GNGT2, CLVS2, ZNF624, OR10G3, SEMA3B, ADGRE3, MISP, VWA7, DRD4, CPA2, FGL2, P2RY13, HLA-DPA1, ALDH3A1, CITED2, C11orf86, AGT, PLEK2,
CWH43, SPAG8, SUPT20H, CR1, B3GALT6, ABCB5, PRR4, GOLGA8K, GPR149, MS4A6E, ARRDC2, WDR64, PGR, CRIP1, ZNF630, LTB, SNX6, HBZ, LRRC73, LAPTM5, FAM161B, PIH1D2, CDH9, YIPF7, HP1BP3,
ERCC8, CCNG1, C1QBP, TMPRSS4, SHH, ALKBH7, TREX2, GALNT9, MYORG, DDX54, ARHGAP15, IL4I1, C3orf22, XBP1, SNAP23, SHCBP1L, BHLHA9, NLRC3, ATAD2, LY6G6C, LMNTD2, FTH1, POTEJ, SCN1A, YY2,
GJA9, PAX5, MICAL2, TNFSF12, ELAVL3, IZUMO1, PTGDS, IZUMO4, IL9, CD8B, NET1, CD86, SAA2, GABRR1, ITIH2, TGM6, GAPDH, KISS1R, EIF3F, DPH1, NDFIP2, NKX2-6, C17orf114, DCT, CMTM8,
PAX9, KIAA1755, MID2, EIF6, PDPR, THEMIS, C1QL2, SLC24A5, CIDEC, SQOR, BRI3, RIN1, LTN1, EDN3, ADAM21, ESYT2, PNMA8B, H3C14, AIPL1, CLIC2, UGP2, MYT1L, CEL, DEFB107B, ORM2,
MAP6, MYT1, CBY3, PXDC1, POFUT4, PDE6G, GRIN3B, CIMIP2B, DRP2, S100A2, GABRR3, PRSS38, CER1, PLN, ASS1, IL1B, RLN1, OR8D4, XCL1, HPGD, NRN1, OR10A2, FAM124A, CLIC5, FBLN7,
TOMM34, SYCP2, CDKN1C, PITX2, GDNF, PKD2L1, DYNC2I1, SPRED3, OR4D1, CLEC4G, ZNF446, SLC22A16, TUBB8, ZBTB42, UNC93A, TEX53, SMIM22, CCNA1, TXLNB, CSF1, CASP8, TNFRSF19, FAM3D, PPP1R21, STAG2,
FSCN3, ERFL, ARMCX6, PRSS55, PTGDR, PYHIN1, DEGS2, YWHAH, CCN5, WNT9B, LOC124906010, NOL7, RTBDN, TINCR, MPDU1, DEFB109B
